# Ribo-Depleted P53-Null Measure T6B-Yfp GSE139346 1

Organism: Mus musculus
Source: Enrichr library RNAseq Automatic GEO Signatures Mouse
Set type: genes differentially expressed between conditions of a GEO RNA-seq study

Up-regulated or higher (250):
Tmem179, Pyurf, Tnnt2, Ffar4, Aqp5, Hs3st1, Paqr8, Aqp1, Jagn1, Sdhaf1, Tomm7, Nr0b2, Nek6, S100a1, Matn2, Gm4332, Akr1b8, Pik3r5, Uqcr10, Gata5, AIM1, Rpl39, Gpr39, Sh2d4a, Pithd1,
Ykt6, Il4ra, Tle3, Anxa2, Vamp5, Krt19, Stn1, Cyp2c65, Cnbd2, Tmem150a, Rap1gap, Gtf2a2, Tspan15, Tomm5, Akap1, Dmac1, Chn2, Ctbp1, Adamtsl5, Srp9, Slc39a4, St3gal6, Plac8, Mrpl42, Itga1,
Tspan8, Dhrs3, Lgals4, Tmprss2, Gsta4, Adarb2, Klc1, Rpl37rt, Cobl, Arl14, Iqgap2, Steap2, Rangrf, Slc16a1, S100a16, H1f1, Cenps, Mrps17, Creg1, Noa1, Orai2, Ugt1a6a, Selenow, S100a14, Bod1,
Dmbt1, Tsr2, Irs1, Tcf19, Gm29666, Bola3, Il1rn, S100a7a, Naa38, H3c14, Mal, Chmp6, Nebl, Bcas1, Krt78, Has2, Kirrel3, GM20678, Ly6a, Prss12, Anxa8, Dbi, Sh3rf2, S100a6, Lrp1,
Mal2, Tmem234, Rsph10b, Wnk4, Suox, Bloc1s2, Rida, Coa8, Acaa2, Prdx2, Krtcap2, Dusp28, Ndufa6, Gm16867, Dtymk, Nadk, Tpm2, Gramd4, Jtb, Mrps24, Lsm6, Cisd1, Itgb3, Tmem216, Fam78b,
Porcn, Timm9, Tceal9, Stk16, Rps27l, Fut2, Eya2, Coq2, Prkg2, Mppe1, S100a13, Zswim7, Rsad1, Urah, Cisd3, Csrp2, Pdx1, Tmem107, Ociad2, Cyb5b, Coa3, S100a4, Hilpda, Tex261, H2bc21,
Prkar2b, Gtf3a, Ahcyl2, Rps6ka1, Slc25a23, Chpt1, Abhd14b, Guk1, 1600014C10Rik, Ccdc7b, Rarg, Vstm5, Zdhhc4, Plek2, Neu1, Lgals3, Arpc5l, Tuba1c, Rpl37a, Id1, Mall, Mrps21, Btc, Anxa9, Bpgm,
Krt79, Tmem171, Nedd8, Aqp8, Rcbtb1, Tmsb4x, Gm20574, Anxa10, Higd2a, Ankrd26, Mgst3, Tmem258, Tjp3, Mrps23, Lgals2, Cftr, Arl6ip4, Rpl36a, Dnajc19, Hint1, Rps20, Ube2d-ps, Mrpl51, Prkn, Trim46,
Smim15, Areg, Cops9, Sdcbp2, Cemip, Krt13, Nkain1, Pparg, Bbip1, Syngr1, Cops8, Mrpl49, Mmp28, Tmem125, Aldh3a1, Muc1, Abcd3, Slc12a2, Snf8, Nrn1, Zfp637, Eny2, Adap1, Zbtb7c, Atp7b,
Timcc, Smim11, Timm8b, Taf12, Prl2c3, Snapin, Ephx1, Nr3c2, Mlph, Sptssb, Scarb2, Rps27, Sdhd, Ehf, Stard10, Setbp1, Cox7b, Cox14, Ppfibp2, Poc1b, Eif1b, Lgals1, Ugt1a7c, Pttg1ip, Ly6e

Down-regulated or lower (250):
Unkl Olfml2b Herc3 Ptgs2 Ssh2 Btg2 Dennd1b Phlpp2 Dnajb9 Mov10 Hmga2 Rab3b Nemp1 Brwd3 Dcp2 Prr14l Sun2 Setd5 Zfp367 Rras2 Slc12a6 Scly Taf7 Phtf2 Dusp1
Zfhx4 L3mbtl3 Pxdn Hif1an Spryd3 Serpinh1 Tbrg1 Klhl28 Trim6 Slc25a13 Ginm1 Armc8 Tet3 Tle4 Csnk1g1 Prkcd Ube2j1 Fnip1 Ntn4 Fbxl5 Cep120 Ezh1 Rhobtb1 Itprid2 Epha4
Atp7a Cldn12 Zdhhc18 Cdk19 Mreg Zswim4 Rev3l Dffa Tprg1l Tnks2 Zfp36l1 Pik3cb Igf2bp1 Clock Ehd4 Ank Morf4l1 Rest Tet2 Ankrd44 Ptprj Necap1 Fn1 Dot1l Zfp608
Zbed4 Plau Tgfbr2 Dusp8 Slc25a25 Igf2bp2 Rnf39 6030458C11Rik Serpinb9 Ccn4 Fndc3b Garre1 Parp10 Rictor Tgfbr1 Plekho1 Ralgps1 Wdr37 Oxct1 Akt3 Tpcn1 Tmem87b Arid3a Tnrc6a Sertad2
Snx30 Ostm1 Tuba1a Lats2 Otud1 Nr6a1 Pvr Plekhh1 Atxn1l Tead1 Zfp597 Slc30a4 Baz2b Arhgap1 Rlf Polq Cachd1 Kpna1 Mknk2 Plxna1 Loxl2 Ppm1k Kat2b Luzp1 Lpar6
Lgr6 Stk10 Rhoc Zfp280b Map3k3 Tmem170 Ric1 Htra1 Ccn1 Mmp14 Nmi Myo1c Bach1 Skp2 Srpra Lcor Arrdc4 Nt5e Zbtb18 Arl5b Wipi1 Dpp3 Pkp2 Gk5 Lif Hycc2
Mpdz Map4k4 Dnmt3a Zc3hav1l Mtus1 Rhob Pals1 Brwd1 Prkx Thbs1 Mtf2 Jun Mical3 Ssx2ip Slc25a40 Tlcd3a Nabp1 Elf4 Arf2 Cast Slc40a1 Lmnb1 Nipa2 Lmbr1l Spart
Nrbp1 Tmem71 Ankrd50 Zfta Gon4l Fhdc1 Myo19 Plcxd2 Cdc37l1 Stk40 Erap1 Ccl20 Wfs1 Trmt10a Syde1 Gramd2b Cald1 Txnip Serpinb9b Hbp1 Xk Dennd6a Zfyve26 Sparc Tubb2a
Yod1 Rbms1 Tdg Arid3b Npepps Rbm41 Gxylt1 Uhmk1 Vnn1 Heca Cttnbp2nl Dusp16 Dusp9 Kbtbd8 Snx16 Mapk3 Gca Appbp2 Fbxw7 Fem1b Plagl2 Hic2 Sik1 Lin28b Narf
Gbp7 Zfp568 Sinhcaf Limd2 Dicer1 Ankrd52 Cdk17 Zwint Tmem123 Suco Synrg Gdpd5 Chd7 Cxcl10 Trp53inp2 Crim1 Pla2g15 Dcaf12 Slc35a5 Zfyve9 Il1a Ago2 Jak1 Trak2

Study: GSE139346
